CPC005 HA1E 24H-calyculin a-10.0
Homo sapiens, Enrichr library LINCS L1000 Chem Pert

Set type: genes differentially expressed after treatment with a drug or compound
Resource: https://clue.io/

Up-regulated or higher (126):
ABHD4 ADAMTS7 AFF1 AKAP8L AKAP9 AMPD2 ANK2 ARHGAP25 ARHGDIA ATP2B3 BMP3 CA4 CALU CCT8 CDC14A CDC42 CEP104 CHML CHPF2 CPNE6 CPOX DCSTAMP DDX31 EDA EZR
FKBP1A GABRR2 GPATCH8 HACL2 HAVCR1 HDAC6 HMGA2 HNRNPD IL12A IL16 IL17RC INVS ITCH ITGA1 ITGA10 ITGA2B ITGB3 ITM2B ITPK1 ITPR2 JAK3 KAZALD1 KCND3 KCNK15 KDM4A
KDM4C KIAA0319L KIF18B KRT4 LAMB1 LAMC3 LILRB3 LMO4 LPAL2 MAPRE3 MYCBP2 NOX1 NPPB NPR1 NR0B2 NR4A2 NRF1 NRIP2 NRIP3 NRXN3 NTRK2 OGFOD1 OGT OLFML2B OR7E47P
PDE3B PGGT1B PGRMC1 PIH1D1 PLSCR2 PLXNB2 POLR1HASP PPP1R13L PRDM4 PRELP PRPF18 PTMA RAD50 RBFOX1 RNF34 SCAMP1 SEC61A2 SIGLEC8 SLC29A1 SNTB2 SNX3 STAU1 SYNRG TADA3 TAF1A
TAPBPL THRA TRPM3 YME1L1 YRDC ZNF492 ZNF783 ZNF787 ZNF79 ZNF839 ZNF84 ZNF93 ZNHIT1 ZNHIT2 ZNHIT3 ZNHIT6 ZNRF4 ZP2 ZPBP ZRSR2 ZSCAN12 ZSCAN16 ZSCAN32 ZSWIM8 ZYX
ZZEF1

Down-regulated or lower (132):
ABCE1 ABHD2 ACACA ACTN2 ADAM28 AKR1C3 ANPEP AP4E1 APBA1 APC2 ARHGAP28 ARHGAP35 ARHGDIA ARHGEF2 ARHGEF3 ARID5B ASAP3 ASIC2 ASMT ATOX1 ATP4A ATP9A ATXN7L1 BABAM2 BCAT1
BGN BLCAP BOP1 BTC C14orf93 C9 CA12 CABP1 CACYBP CADM1 CALM1 CCDC106 CCL18 CCL5 CD320 CD47 CD7 CDK2 CEBPD CELF2 CENPC CEP135 CFLAR CHIT1 CHMP1B
CHST3 CLEC10A CLXN CNPPD1 COL8A1 COLGALT2 CPS1 CPSF1 CREB1 CREBBP CYP1A1 DAG1 DCAF7 DCK DDX43 DHRS2 DHX29 DHX9 DLK2 DMWD DNAH3 DRD1 DYNLL1 EDDM3B EHMT1
ELAVL4 ELK1 EML3 ENTPD4 EPRS1 ERAL1 ESS2 ETV6 EVA1B FAM13C FBXL12 FGA FGFR1 FIS1 FN1 FZD7 GAB2 GFOD1 GYG2 HEBP1 HFE HHEX HLF HLTF IDH2
KDELR2 KIFBP KXD1 LMF2 LYRM1 MAPKAPK5-AS1 MIR9-1HG MTERF3 NALF2 NOP14-AS1 NOTCH1 OSER1 PAX8 PIK3C2B PPIL2 PRB1 PRKCQ PRR7 PSME1 PTK2B RAP1GAP REX1BD RTN2 SCARB1 SLC1A4
SLC2A6 ST3GAL5 STIMATE STK10 SUGCT TSC22D3 ZNF586
